Organism: Homo sapiens
Source: Enrichr library LINCS L1000 Chem Pert
Set type: genes differentially expressed after treatment with a drug or compound
Resource: https://clue.io/

Up-regulated or higher (55):
CFD TGFBR3 PLAAT3 ARMCX3 LXN LAMA3 TBX3 CDKN1A IFI6 CFB MXRA5 SLC67A1 ADIRF ISG15 ATM TCIM FEZ1 TSPAN1 SERPINB6 GRB7 TMEM50B MX1 TPP1 NPIPB3 CASP1
MAF FHL1 C1RL BEX4 NUDT9 ALDOC NEAT1 CXCL14 PDGFD MAGEA3 EIF5A MVP CREM CHGB ANXA4 CLU MAGEA6 GSDMB DKK3 DMBT1 RBP4 MX2 ZNF331 TPD52L1 CD52
GLS NTRK2 GOLGA8B GREM1 PYCARD

Down-regulated or lower (154):
TESC TMEM97 SPARCL1 BRIP1 PRIM1 MSH6 ATAD2 KIF4A CENPM DHFR FANCI TK1 TPX2 BUB1B KIFC1 MCM6 DEPDC1 RRM1 PRC1 CENPA LMNB1 EXO1 APOBEC3B TOP2A FOXM1
PBK CDK1 LIG1 CDC6 MSH2 H2AX MCM4 GINS3 CCNF RAD51 GINS1 TYMS USP1 STMN1 DBF4 HMMR EZH2 CKAP2 CCNA2 KIF15 GMNN GTSE1 RRM2 CDC20 TIMELESS
ECT2 LMNB2 KIF23 MYBL2 PCLAF CDKN2C MCM5 CDKN3 PTTG1 NCAPD2 AURKB PIMREG HELLS TMSB15A ANP32E KIF11 ENPP2 FBXO5 ZWINT SERPINA3 ESPL1 S100A9 KIF20A NEK2 MCM2
RFC3 WDHD1 HJURP BUB1 CEP55 RFC2 ASF1B ELOVL2 GINS2 RACGAP1 UBE2C YKT6 HMGB1 MMP9 TROAP CENPN NEIL3 CENPF NUSAP1 CENPE SPAG5 NCAPG CIT TACC3 GPSM2
SMC4 MYBL1 POLE2 DLGAP5 HMGB2 H2AZ2 CDCA8 S100A8 CDC45 CDC7 BARD1 GGH ASPM NDC80 ARL6IP1 MAD2L1 PLK4 CDC25A DNAJC9 RAD51AP1 CCNB1 E2F8 KIF18B FEN1 RFC5
DEK TMPO DTL AURKA PPP2R5E MATN2 KIF14 BIRC5 HNRNPH3 MKI67 NCAPH PROM1 PSRC1 PLK1 CCNB2 CDC25C SPC25 SMC2 CENPU RNASEH2A CDCA3 MCM7 NCAPG2 MCM10 OIP5
CDT1 SHCBP1 CCNE2 TTK

Gene list: LJP006 A375 24H-palbociclib-10
